Organism: Homo sapiens
Source: Enrichr library LINCS L1000 Chem Pert
Set type: genes differentially expressed after treatment with a drug or compound
Resource: https://clue.io/

Up-regulated or higher (85):
- ABCG1 (ATP binding cassette subfamily G member 1)
- AGR2 (anterior gradient 2, protein disulphide isomerase family member)
- ATM (ATM serine/threonine kinase)
- AVPI1 (arginine vasopressin induced 1)
- BCAS3 (BCAS3 microtubule associated cell migration factor)
- CCNG2 (cyclin G2)
- CD55 (CD55 molecule (Cromer blood group))
- CD99 (CD99 molecule (Xg blood group))
- CDKN1B (cyclin dependent kinase inhibitor 1B)
- CDKN1C (cyclin dependent kinase inhibitor 1C)
- CEACAM5 (CEA cell adhesion molecule 5)
- CEACAM6 (CEA cell adhesion molecule 6)
- CREB1 (cAMP responsive element binding protein 1)
- CRIP1 (cysteine rich protein 1)
- CST1 (cystatin SN)
- CTDSP2 (CTD small phosphatase 2)
- DCLK1 (doublecortin like kinase 1)
- DDX42 (DEAD-box helicase 42)
- DEPTOR (DEP domain containing MTOR interacting protein)
- DMAC2L (distal membrane arm assembly component 2 like)
- DNAJC12 (DnaJ heat shock protein family (Hsp40) member C12)
- EAPP (E2F associated phosphoprotein)
- EFNA1 (ephrin A1)
- EIF2S3 (eukaryotic translation initiation factor 2 subunit gamma)
- ELAPOR1 (endosome-lysosome associated apoptosis and autophagy regulator 1)
- ELF3 (E74 like ETS transcription factor 3)
- ERBB3 (erb-b2 receptor tyrosine kinase 3)
- F13A1 (coagulation factor XIII A chain)
- FXYD3 (FXYD domain containing ion transport regulator 3)
- GALNT6 (polypeptide N-acetylgalactosaminyltransferase 6)
- GALNT7 (polypeptide N-acetylgalactosaminyltransferase 7)
- GARRE1 (granule associated Rac and RHOG effector 1)
- GCC2 (GRIP and coiled-coil domain containing 2)
- GDF15 (growth differentiation factor 15)
- GRB7 (growth factor receptor bound protein 7)
- HBP1 (HMG-box transcription factor 1)
- HES1 (hes family bHLH transcription factor 1)
- IFITM1 (interferon induced transmembrane protein 1)
- IGBP1 (immunoglobulin binding protein 1)
- KAT6B (lysine acetyltransferase 6B)
- LAMP2 (lysosome associated membrane protein 2)
- LGALS8 (galectin 8)
- LOC100272216
- LXN (latexin)
- MAN2A1 (mannosidase alpha class 2A member 1)
- MANSC1 (MANSC domain containing 1)
- MDK (midkine)
- MEIS1 (Meis homeobox 1)
- MGLL (monoglyceride lipase)
- MVP (major vault protein)
- NCK2 (NCK adaptor protein 2)
- NPIPB3 (nuclear pore complex interacting protein family member B3)
- OBSL1 (obscurin like cytoskeletal adaptor 1)
- PCMTD2 (protein-L-isoaspartate (D-aspartate) O-methyltransferase domain containing 2)
- PDCD4 (programmed cell death 4)
- PLEKHA5 (pleckstrin homology domain containing A5)
- PLEKHF2 (pleckstrin homology and FYVE domain containing 2)
- PNRC1 (proline rich nuclear receptor coactivator 1)
- POLR1D (RNA polymerase I and III subunit D)
- PRSS8 (serine protease 8)
- RAP1GAP (RAP1 GTPase activating protein)
- REL (REL proto-oncogene, NF-kB subunit)
- RGS10 (regulator of G protein signaling 10)
- RPS4Y1 (ribosomal protein S4 Y-linked 1)
- RTN2 (reticulon 2)
- S100P (S100 calcium binding protein P)
- SCNN1A (sodium channel epithelial 1 subunit alpha)
- SLC12A2 (solute carrier family 12 member 2)
- SLC67A1 (solute carrier family 67 member 1)
- SMAD3 (SMAD family member 3)
- SP110 (SP110 nuclear body protein)
- SPDEF (SAM pointed domain containing ETS transcription factor)
- TBC1D9 (TBC1 domain family member 9)
- TMC5 (transmembrane channel like 5)
- TMEM63A (transmembrane protein 63A)
- TOM1L1 (target of myb1 like 1 membrane trafficking protein)
- TPBG (trophoblast glycoprotein)
- TRAF5 (TNF receptor associated factor 5)
- TRPM4 (transient receptor potential cation channel subfamily M member 4)
- TSPAN4 (tetraspanin 4)
- VPS28 (VPS28 subunit of ESCRT-I)
- WDR45 (WD repeat domain 45)
- ZKSCAN1 (zinc finger with KRAB and SCAN domains 1)
- ZNF217 (zinc finger protein 217)
- ZNF91 (zinc finger protein 91)

Down-regulated or lower (90):
- AKR1C1 (aldo-keto reductase family 1 member C1)
- AKR1C2 (aldo-keto reductase family 1 member C2)
- ANP32E (acidic nuclear phosphoprotein 32 family member E)
- ASS1 (argininosuccinate synthase 1)
- AURKA (aurora kinase A)
- BIRC5 (baculoviral IAP repeat containing 5)
- BUB1 (BUB1 mitotic checkpoint serine/threonine kinase)
- C3 (complement C3)
- CCL2 (C-C motif chemokine ligand 2)
- CCNA2 (cyclin A2)
- CDC20 (cell division cycle 20)
- CDC25A (cell division cycle 25A)
- CDCA3 (cell division cycle associated 3)
- CDCA8 (cell division cycle associated 8)
- CDK1 (cyclin dependent kinase 1)
- CDKN3 (cyclin dependent kinase inhibitor 3)
- CENPA (centromere protein A)
- CEP55 (centrosomal protein 55)
- CHST2 (carbohydrate sulfotransferase 2)
- CKS2 (CDC28 protein kinase regulatory subunit 2)
- CMC2 (C-X9-C motif containing 2)
- CXCL8 (C-X-C motif chemokine ligand 8)
- CYP1B1 (cytochrome P450 family 1 subfamily B member 1)
- DBF4 (DBF4-CDC7 kinase regulatory subunit)
- DCK (deoxycytidine kinase)
- DDX39A (DExD-box helicase 39A)
- DEPDC1 (DEP domain containing 1)
- DLGAP5 (DLG associated protein 5)
- EBP (EBP cholestenol delta-isomerase)
- EXT1 (exostosin glycosyltransferase 1)
- FABP7 (fatty acid binding protein 7)
- FRZB (frizzled related protein)
- GABBR2 (gamma-aminobutyric acid type B receptor subunit 2)
- GAL (galanin and GMAP prepropeptide)
- GINS2 (GINS complex subunit 2)
- GPX3 (glutathione peroxidase 3)
- GTSE1 (G2 and S-phase expressed 1)
- HACD2 (3-hydroxyacyl-CoA dehydratase 2)
- HMMR (hyaluronan mediated motility receptor)
- HSPA14 (heat shock protein family A (Hsp70) member 14)
- IFRD2 (interferon related developmental regulator 2)
- KIF18B (kinesin family member 18B)
- KIF20A (kinesin family member 20A)
- KRT13 (keratin 13)
- KRT15 (keratin 15)
- KRT5 (keratin 5)
- LBR (lamin B receptor)
- LMO4 (LIM domain only 4)
- LRRC59 (leucine rich repeat containing 59)
- LYN (LYN proto-oncogene, Src family tyrosine kinase)
- MAL (mal, T cell differentiation protein (MAL blood group))
- MCM10 (minichromosome maintenance 10 replication initiation factor)
- MGP (matrix Gla protein)
- MYBL2 (MYB proto-oncogene like 2)
- NCAM1 (neural cell adhesion molecule 1)
- NCAPG (non-SMC condensin I complex subunit G)
- NDC80 (NDC80 kinetochore complex component)
- NEK2 (NIMA related kinase 2)
- NRG1 (neuregulin 1)
- PBK (PDZ binding kinase)
- PCDH9 (protocadherin 9)
- PDE8B (phosphodiesterase 8B)
- PEG10 (paternally expressed 10)
- PGAM1 (phosphoglycerate mutase 1)
- PLAC8 (placenta associated 8)
- PLK1 (polo like kinase 1)
- PNP (purine nucleoside phosphorylase)
- POP5 (POP5 ribonuclease P/MRP subunit)
- PRC1 (protein regulator of cytokinesis 1)
- PTGDS (prostaglandin D2 synthase)
- PTN (pleiotrophin)
- PTTG1 (PTTG1 regulator of sister chromatid separation, securin)
- RRM2 (ribonucleotide reductase regulatory subunit M2)
- S100A2 (S100 calcium binding protein A2)
- SKP2 (S-phase kinase associated protein 2)
- SLC5A6 (solute carrier family 5 member 6)
- SLPI (secretory leukocyte peptidase inhibitor)
- SMC4 (structural maintenance of chromosomes 4)
- SPAG5 (sperm associated antigen 5)
- SPC25 (SPC25 component of NDC80 kinetochore complex)
- SRM (spermidine synthase)
- STMN1 (stathmin 1)
- SUB1 (SUB1 regulator of transcription)
- TMEM45A (transmembrane protein 45A)
- TRIP13 (thyroid hormone receptor interactor 13)
- UBE2C (ubiquitin conjugating enzyme E2 C)
- UBE2S (ubiquitin conjugating enzyme E2 S)
- WSB2 (WD repeat and SOCS box containing 2)
- YKT6 (YKT6 vesicular SNARE protein)
- ZWINT (ZW10 interacting kinetochore protein)

Gene list: LJP006 SKBR3 24H-PI-103-0.37
